PPARD_KO_GSE16048_54_mouse_pancreas (islets, PDX1-expressing cells)
Mus musculus (genes given as human orthologs), Harmonizome dataset GEO Signatures of Differentially Expressed Genes for Gene Perturbations

Study: GSE16048
Link: http://www.ncbi.nlm.nih.gov/geo/query/acc.cgi?acc=GSE16048
Set type: gene perturbation
Association: gene-gene associations by differential expression of gene A following perturbation of gene B
Measurement: gene expression by microarray

Increased expression (275):
LIMCH1, ABCD4, HDAC10, IFIT3, AASS, PIMREG, LONRF3, DCT, AHNAK, P2RY14, DIPK1A, EFNA5, TMEM40, SUN2, KCNE4, PRR5L, CDH6, TMEM47, ENAH, HOOK1, TTC5, C1QC, RETREG1, CISH, PPP2R2B,
ARFRP1, GPM6A, FGL2, UPK3B, C3, SPRR1A, TPH1, PUF60, WNT5B, PUS10, SOCS2, RASGRP1, CRYBB3, MORC1, MCTP1, ENDOU, PSPH, HS2ST1, SAA1, CNTNAP4, SOAT1, ABCA8, HCN1, CRIP1, GBP6,
IGFALS, CNOT6L, B3GALNT1, MATN2, PHLPP2, SPATA19, OAT, FGA, SAT1, LIG3, RAB3C, GREM2, LSM12, SRBD1, LRATD1, NRIP1, GABRA2, PANK2, ENTPD2, XIRP1, LCN2, RNF139, SYT10, DNAH8, ZFP36,
CD276, BLTP3A, SNCG, SYTL3, PSTPIP2, EHHADH, ADM2, COPS7A, LCP1, PLET1, PLA2G7, IL6, MCM3, TAF6L, PLIN4, RIGI, NUP93, ETFRF1, LRRTM2, DMWD, ADARB2, SFTPD, ID4, TIMM10B, ABTB2,
TBC1D2B, GATM, RBP1, AFP, ALS2, FAXC, MYBPC1, RPS6KA5, SPACA1, ADORA2B, GAD2, PARD3, PLAU, EPB41L4A, SYNE2, PTGER3, CCDC125, TBC1D22A, CBLB, RSAD2, PDE7B, CSF2RB, SCN3B, RAP2B, TRIM54,
HLA-DMB, SPIC, B3GALT1, NSD3, GPR45, ZGLP1, FHIP1B, SLC41A2, SNTG2, RAX, DERL3, ICE2, COX15, ACOD1, CA5B, SERINC5, RHBDD1, POC1B, RPL4, KCNA2, CACNG6, SCN9A, DPM1, XDH, MRC1,
FAM163A, PPP4R3B, CLDN8, MFAP3L, ERBB2, ARPC1B, MYL6B, MAP7D2, ACVR1C, SLC9A3, AQP4, TRIM15, RNF150, KCNK10, ATP6AP2, SYNPR, ESRP1, PENK, NAA35, COPB2, WASHC5, ADM, WIPI1, SYCE2, PPTC7,
GEM, GADD45B, CHST9, GSKIP, WNT8B, ICAM1, ZNF622, CSF2RA, PLPPR5, PNMA5, KARS1, APOB, BARD1, RPH3A, CYC1, IFT43, PTGER4, MEDAG, BCAT1, IL1RAP, PROS1, GFRA3, KRTAP13-1, CPXM2, LNPEP,
PDPK1, GATAD2B, GPHN, ACBD5, TMEM178A, SLC2A13, CLDN2, CFTR, TNIP1, CXCL10, POT1, TPD52L1, TEAD1, SLC6A20, SLC7A7, GDF3, PLEKHN1, FARSB, RSPO2, IFIT2, TIFA, RNF152, CRISPLD2, GPC6, MAGEA11,
MRGPRX2, AKIRIN2, ST14, NEB, UBR2, MYOG, RLBP1, MYO3A, NHERF2, DAPP1, EXOC8, TNFAIP8, LSP1, GPR50, RWDD1, C2CD4B, MTMR10, ZNF281, CNTN3, ZC3H12D, KCNJ5, SLC25A45, SGTA, AK4, NONO,
RERG, FIBIN, LRTM1, FBLN7, FMO1, TPH2, IVD, AVIL, TNFRSF11B, TIMM17A, ATP8B1, CXCL6, LGMN, GPHA2, PDCD2, TMEM207, AICDA, GSTM3, ENPP2, ADGRG6, GDPGP1, RPA2, TXNL4A, RPL38, ALDH9A1

Decreased expression (199):
LKAAEAR1, MLPH, ZBTB7B, ZNF260, PTF1A, RPRD2, CPA2, NEUROD6, NT5DC2, ADORA1, ANKUB1, AMY2A, EXOC3L1, SPINK1, DCUN1D5, HOXC8, OIP5, RAB11A, CTPS2, RAB6B, PAPPA2, DAPL1, HHEX, NECAB2, GRIK1,
MTSS2, SPAG8, GSTM1, PPM1G, SLC35H1, GTF2H4, MMP12, ANPEP, LENG1, CEL, ADH1C, TNR, KCNH1, DDX6, MLLT3, VSNL1, TTC23, TH, TMEM107, SV2C, LRFN5, FBXL12, TAT, NSMCE4A, STXBP2,
AHCYL1, ECH1, WAPL, RCAN1, MGAM, CATSPER2, ETV1, IGF2, RHOA, DGCR8, ICMT, CHD5, BCORL1, ADGRB3, LY9, SLC17A3, PRSS2, DRC11, ORAI1, ADAMTS16, ZDHHC21, GHSR, HSPA12B, KLB, GRID2,
FBXO34, MRRF, SMOX, RPL19, LOXL2, VIPR1, TARBP2, MRAS, ST6GALNAC6, FSD1, UCN3, CADM1, CRACDL, PCP4, CWH43, SLC2A12, GARIN4, KCNJ12, ADAMTS2, AARD, SPOCK1, AQP8, PDYN, PNLIPRP2, INSRR,
DGCR2, TEX15, MAP6D1, NUP42, NPAS3, PLEKHH1, LANCL3, CNPY1, CDC42EP1, RPS12, ZG16, PDIA2, BCL2L15, CBLN4, SGCD, TTC1, CLDN4, KATNIP, JUP, SHH, FXYD3, CPB1, PMPCB, CTXN3, CELA1,
HSPB1, OVCA2, N4BP3, ENDOD1, STAT6, HAPLN1, NNAT, DMBT1, RPL7, EDN3, SHISA2, COL27A1, STRN, ANGPTL3, PCSK9, STAP2, SOWAHA, MLXIPL, ZNF385A, CPA1, CLCNKA, SDC1, CELA2A, FAP, SLFN13,
CLP1, NOX4, DESI1, SPSB4, MSX2, PPP2R5E, FIGLA, LSR, TMEM121, UNC5C, MUS81, TBL1XR1, ADAM32, USP48, MAPK9, SEMA3F, HSPB8, RC3H1, AP3M1, CRISPLD1, ARL13A, S100A6, APOF, UGT2B10, FKTN,
GUCA2B, GC, CDH26, OVOL1, GRIA2, CUZD1, NAALADL1, SMOC1, TPGS2, SLC38A5, CCDC187, FSCN3, MPC1, FEV, RNASE1, CD180, FGF2, CUL4A, KRT19, HMX2, CA7, CLPB, EIF3E, SRSF10
